ERBB2_druginhibition_8_GDS2139
Homo sapiens, Enrichr library Kinase Perturbations from GEO

Study: GDS2139
Set type: genes differentially expressed after knockdown, knockout, mutation or overexpression of the named gene
Resource: http://www.ncbi.nlm.nih.gov/geo/

Up-regulated or higher (300):
AAGAB, AATF, ABCB6, ABHD16A, ABT1, ACADL, ACBD6, ACTR1A, AIMP1, ALG1, ALG14, ALS2, ATG16L1, ATP5MJ, ATP5MK, ATP5PD, ATP5PO, ATPAF2, BABAM1, BAP1, BCDIN3D, BCKDHB, BEX3, BLOC1S5, BMP2K,
C2CD2, C6orf89, C8orf33, CALHM2, CARD10, CCDC136, CCKAR, CCNE1, CCT5, CDC123, CEBPG, CETN2, CHCHD3, CHD7, CIRBP, CLGN, CLPTM1L, CLTB, CNIH4, CNPY2, COMMD7, COPE, COPS4, COQ4, COQ5,
COQ7, COQ9, COX6B1, COX7A2L, CPT2, CRELD2, CTNNBL1, CTTN, CYC1, CYP1A1, DDX20, DDX24, DDX50, DEXI, DHPS, DLL1, DMAP1, DOK5, DPP8, DRG1, DYM, DYNC1H1, E4F1, EAPP, EBNA1BP2,
EIF3G, EIF4E2, ELAC2, EMC10, EMG1, EPS15L1, FAAP20, FAM117B, FAM220A, FANCL, FASTKD1, FBXL14, FDX1, FH, FKBP2, FOXG1, FRMD4B, FTO, FYRD1, GAPDHS, GIGYF2, GNL2, GON4L, GPI, GTF3C6,
HACD2, HNRNPD, HSPA5, IDH3G, IFT172, IL7, IMPDH2, IPO11, IQGAP3, ITCH, KNOP1, KPNA6, LAMTOR4, LAT, LCLAT1, LCMT1, LIN37, LOC102288414, LOC728392, LSM14A, LSM14B, MCEE, MED8, MED9, MID1IP1,
MIEN1, MIS18A, MPND, MRM2, MRM3, MRPL12, MRPL2, MRPL43, MRPL47, MRPL48, MRPL51, MRPL54, MRPS16, MRPS18C, MRPS25, MRPS26, MRPS28, MTARC2, MTMR14, MUL1, MYH8, NCBP3, NDUFA11, NDUFA5, NDUFA6,
NDUFA9, NDUFAF3, NDUFB10, NDUFB11, NDUFB2, NDUFB7, NDUFB9, NDUFC1, NDUFS3, NDUFS8, NDUFV2, NELFE, NGRN, NHP2, NIPSNAP1, NKAPL, NOL12, NOSIP, NRAS, NT5C, NT5M, NUB1, NUDT14, NUP133, OAZ1,
OGDH, OGFOD3, ORC2, OXSR1, PA2G4, PCBP2, PEBP1, PFDN5, PFDN6, PGK1, PHB2, PIH1D1, PMPCA, POLDIP2, POLR2D, POLR2J, POMK, POMP, POP7, PPIB, PPP1R7, PRICKLE3, PRKRA, PSMA5, PSMB5,
PSMB6, PSMC1, PSMC3, PSMC5, PSMD2, PSMD5, PSMG2, PSMG3, PTGER2, PTOV1, PTPMT1, PUS1, RABEP2, RALA, RASSF9, RBM42, RCC1, RCL1, RDH13, RDH16, RERE, RETREG1, REXO2, RFC2, RHEBL1,
RMDN3, RNF121, RNF135, RNF187, ROMO1, RP9, RPL11, RPS10, RPS7, RUVBL2, SAMM50, SART1, SBF2, SDF4, SHARPIN, SIN3B, SIVA1, SLC15A4, SLC25A28, SLC30A9, SLC7A6, SOWAHA, SPG11, SPG7, SREBF1,
STOML2, SWSAP1, SYNGR2, TARS2, TBCB, TCP1, TEN1, TENT5C, TEP1, TFIP11, TIMM10B, TIMM23, TMEM151B, TMEM203, TMEM208, TMEM97, TOMM40L, TOR4A, TRADD, TRAF5, TRAPPC4, TRAPPC5, TRMT10B, TSPAN31, TTC13,
TTC39C, TXNL4A, UBAP2, UBL4A, UBQLN2, UCHL5, UFSP1, UQCC2, UQCR11, UQCRFS1, USP4, VPS16, VPS25, VPS28, VPS53, VRK1, VTI1B, WWP2, YLPM1, ZBTB22, ZC3H8, ZFYVE19, ZNF14, ZNF212, ZSCAN12

Down-regulated or lower (300):
A2M, AARD, ABHD18, ACBD3, ACTR10, ADRB1, AGXT, AHCYL2, ALDH7A1, ALKBH3, ALS2CL, ALX3, AMH, AMMECR1, ANAPC1, ANGEL2, ANGPT1, ANGPTL1, ANKRD61, AP3B1, AP5M1, ARAP3, ARHGAP29, ARHGEF28, ARID5B,
ASAH2, ATAD1, ATP6V1G2, ATRN, ATRX, ATXN7, B4GALNT2, BAAT, BACE1, BBX, BCHE, BLK, BMP8A, BMPR2, BPIFA2, BRS3, C1QL3, C3orf62, CACNA1A, CACNA1E, CACNG5, CAPN5, CBX5, CCDC117, CCDC25,
CCDC85A, CCRL2, CDX2, CEP15, CEP68, CFAP298, CHD1, CHST11, CIP2A, CLDN19, CNTN3, CNTNAP4, COIL, CPA5, CPD, CPLX2, CRKL, CRX, CTR9, CX3CL1, CXorf38, CYP3A5, CYP3A7, CYP4F8, CZIB,
DCP1A, DDX19B, DDX3Y, DGKE, DHX8, DLX5, DNAAF11, DOLPP1, DPF1, EBF1, EDN3, EFCAB14, EFCC1, EFNA2, EGFR, ELF2, ENC1, ENPP4, ERICH3, ESRRG, EYA1, FBXO21, FKTN, FMO5, FOXD4,
GABRR2, GCC1, GCC2, GID4, GIT2, GLB1L, GLCE, GNB3, GPM6A, GPR37L1, GPR84, GRIA3, GRPR, GRSF1, GZMH, HIF1A, HIVEP3, HMX3, HOXB4, HPCA, HSF2, HUS1, IBSP, IGFBP5, IKBKG,
IRS2, ISL1, ITGA9, ITGB1, ITGB3, KCNJ15, KCNK10, KHDRBS1, KIF1B, KLF3, KMT5B, LAPTM4B, LCOR, LGI4, LIF, LIN7B, LMAN1, LMX1B, LOC81691, LPIN2, LRP8, LY6H, MAEA, MAP6, MAPK14,
MAS1, MCF2, MFAP1, MGME1, MID2, MLLT3, MMAB, MMP7, MMUT, MOBP, MORF4L1, MPV17L, MR1, MYEF2, MYH6, MYNN, N4BP3, NEDD1, NEK4, NEU3, NFAT5, NINJ2, NKAP, NME5, NOBOX,
NOTCH2, NR2C1, NR2F2, NRIP1, NUP42, OLIG1, OMD, OR51E2, OSMR, OTX2, OXA1L, PACC1, PAG1, PBX3, PCDHB2, PDRG1, PEDS1, PEX11B, PFN3, PHF12, PHIP, PHYHIPL, PIBF1, PIGK, PIGM,
PIK3R1, PIP4K2C, PLEKHA5, PLXNC1, PM20D1, PNLIPRP2, POPDC1, POU2F1, POU4F3, PREPL, PRKACB, PRPH2, PRR14, PRSS16, PTPRN2, PURA, RAB14, RAB23, RAD9A, RAG1, RALBP1, RAP2B, RASAL3, RASSF8, RBM5,
RELL2, REP15, RESP18, REST, RET, RIMS2, RMDN1, RNF166, RNF186, RNF20, RRAGD, SCAMP5, SCGN, SCUBE1, SEH1L, SENP1, SGPL1, SHC1, SIM1, SKA1, SLC10A2, SLC12A6, SLC19A3, SLC1A4, SLC26A3,
SLC6A1, SMAD5, SMC1A, SNN, SNX4, SOAT2, SOS1, SPDEF, SPRY4, SPTBN1, SRSF2, SSR1, SSR4, STEEP1, TAB1, TAF12, TBL1X, TGFBR1, TIAM2, TINAG, TLL2, TLR5, TM7SF3, TMEM258, TMEM35A,
TNFRSF11B, TPRKB, TRIB3, TRPC6, TTC14, TTC7B, UBR2, URI1, UTRN, VEGFA, VGLL1, VPREB3, VPS35, VPS39, WDFY3, WDR43, WNT2B, WWC2, WWTR1, XIAP, YIPF2, YIPF4, YIPF7, ZDHHC12, ZNF518B
